Set: 7d EBU
Species: Rattus norvegicus
Database: Enrichr library TG GATES 2020
Set type: genes differentially expressed in rat or human cells and tissues after a compound
Resource: https://toxico.nibiohn.go.jp/english/

Genes (3008):
Nfe2, Rtn4rl2, Bbs7, Papola, Gpc4, Apon, Ube4b, Bzw2, Minpp1, Bspry, Erln, Dhx37, Acot1, Polr1e, Cutal, Drgx, Ethe1, Paqr7, Ube2q2, Orc3, LOC134484068, Id4, Ppp1r14a, Cdc23, Nolc1,
Elac2, Wwc3, Dpt, Cxhxorf38, Tkfc, Gatad1, Eif3k, Nat9, Mettl14, Timcc, Mpeg1, Mrps30, Hsd17b10, Tcp11l2, Spg21, Ppp4r3b, Rbfa, Svil, Uroc1, Pyroxd2, Dpys, Slc22a8, Sqor, Erp44, Itgav,
Abcc2, Plekha1, Cited2, Polr1f, Rpl37a, Il18bp, Riok3, Tapbp, Galm, Csrp2, Jmjd6, Cyp39a1, Bcas2, Ankrd46, Bbox1, Aldh2, Gls2, Dnph1, C1h9orf40, Clu, Epb41l5, Sanbr, Ddc, Tomm5, Erap1,
Nherf2, Fam167b, Mospd3, Mrps2, Cyp1a2, Hacd1, Ccng2, Wfdc3, Ogdh, Rrp12, Dpp7, Arf6, C18h18orf54, Apoa4, Rragc, Il1rap, Tat, LOC102550606, Rnf146, Homer3, Wac-ps1, Tsc22d1, Luc7l3, Akap13, Haus6,
Dctn1, Fbxo27, Gpatch11, Sec63, Tbc1d31, Mdh1, Ift57, Cars2, KIS2, Pacrgl, Selenop, Tmem109, Ddx20, Nt5c3b, Nudt2, Hpf1, Snrpb2, Anp32b, Wdr74, Hspd1, Faap20, Meox2, Adpgk, Sec62, Trim28,
Polr1b, Rpa2, Qsox2, Slc22a17, Itgb3bp, Scd, Cd99l2, Dnaaf9, Nmrk1, LOC100910424, Gcnt2, LOC100911553, Otud1, Spon2, Asrgl1, Tspan12, Kynu, Sv2b, Afdn, Sdad1, Znhit6, Cttn, Inhba, Clcn3, Ube2k, B3gat3,
Cyp2a2, Hsdl2, Ang, Trmt61a, Ccl5, Mtmr2, Rcbtb2, Nid2, Rpl23a, Wdr3, Aqp7, Grem2, Dst, Tmem14a, Epha3, Ptgfr, Hdc, Thap12, Ece1, Slc41a2, Smad5, Ppm1g, Gbgt1, Serpina11, Hdhd3,
Nol3, Foxh1, Nme6, Rxra, Ccm2, Ceacam1, Prmt3, Mafk, Cdca7, Mtg1, Arhgef2, Mdfic, Synj2, Nars1, Nsd3, Uri1, Ndst2, Mllt10, Ptprs, Fasn, Tnik, Slc6a6, Aktip, Mbd2, Slc19a2,
Imp3, RPS3A1, Dcun1d5, Ipo13, Mphosph10, Eif1ax, Lonp2, Sub1, Naa60, Cdyl, Nox4, Nudcd1, Acox2, Ripply1, B3galnt1, Alg12, Mgme1, Tsen2, Ruvbl1, Nxt1, Ifi35, Eef1akmt2, AMD2, Naca, Kifc2,
Alox15, Cfdp1, Sgms1, Them7, Abracl, Oasl2, Mims2, Cox17, Herc6, Ngrn, Slc27a5, Atf3, Mab21l3, Txnrd1, Acot3, C8g, Prkaca, Nelfe, Acat2, Psme4, Nup54, Pmm1, Lrat, Naa10, Thoc5,
Cnih4, Adamtsl2, Adhfe1, Ubxn6, Chd1, Tent4a, Igfbp1, Wdr12, Unc45a, Ubl4a, Utp25, Ptger3, Pex19, Rsad2, Klhl2, Got1, Tmcc1, Serinc5, Crybg2, Riok2, Vapb, LOC100909675, E2f2, Eif3c, Lpar6,
Polr3d, Snapc4, Tcirg1, Entpd5, Rpl19, MEMO1P1, Tyk2, Snrpa, Ctps1, Wars2, Fubp1, Sptan1, Nucb1, Rras2, Tafa4, Trmt1, Thg1l, Heatr1, Rarb, Ankrd42, Gstm3, Kras, Zfp36l2, Nat8f4, Acox3,
Pcsk6, Tsc22d4, Nfil3, Tap1, Siah1, Prxl2b, Nudt9, Rnf151, Abcc8, Rrp1b, Gca, Ankrd17, Gucy1a1, Alg3, Tm7sf2, LOC102554026, Dcp2, Anp32a, Dhdds, Sh3bgrl2, Tmem209, Kif21a, Cmss1, Uqcc6, Btbd10,
Apoc3, Nip7, Taf13, Klf6, Cnot12, Eaf1, Slc6a12, Nectin2, Mtx3, Ciao2b, Nr0b2, Scamp5, Cyp2t1, Lyrm9, Otc, Rtraf, Lrrfip1, Edc3, Bex4, Acat1, Gadd45b, Odc1, Gtf2h1, Aprt, Cfhr4,
MCHM2, Pin1, Sigmar1, Cavin3, Pes1, Hsd11b1, Slc4a1, Acot4, Ptbp1, Smpd3, Mllt1, Suox, Nthl1, Ctdsp1, Ddx1, Zmym5, Usp3, Tubb6, Fnip1, Ifrd2, Noc2l, Bphl, Zfp703, Mettl22, Prkcsh,
Fam76a, Pold2, Dlc1, Arsb, Nphp1, Il6st, Thop1, Dhcr7, Klhdc8a, Wdr83os, Ankfy1, Ccar1, Galnt11, Itgb5, Mpdz, Pgrmc2, Slc22a30, Ddx39a, Mgll, Xrcc4, Aff4, Cd82, Ghrl, Fbln5, Lin9,
Gadd45a, Kctd3, Zcchc10, Tmem53, Masp2, Hbb-b1, Pnn, Nedd4l, LOC100910949, Cryl1, Dusp22, Smarcc1, Lbp, Ehhadh, Ces1d, Klrg1, Pus1, Jpt1, GM15772, Pck1, Atad3a, Coa5, Large1, Irak1, TMEM167, Eif2d,
Ptprd, Polr1d, Tie1, Glce, Il11ra1, Aatf, Eif3f, Erh, Adgrl1, Enpp4, Yeats2, Kat14, Wee1, Junb, Adra1b, Rpp40, Ddx5, Erlin1, Mid2, Ciz1, C1h19orf48, Amn1, Foxk2, Tmem185b, Rpl12,
Hspbp1, Nek9, Col1a1, Txlna, Fbxo30, Slc7a1, Mphosph6, Zfp280d, Senp2, Nup58, Qtman, Edrf1, Rab40b, Usp1, Cops7a, Nfya, Arih1, Baiap2, Syne1, Tmem144, Utp4, Emg1, Mapkapk3, Smyd2, Bdh1,
Gtf2h5, Fntb, Llgl2, Eif3b, Saxo6, Zfp770, B4galnt1, Dpy30, Med9, Dtd1, Zbtb42, Chchd1, Pmvk, Abtb1, Sfxn1, Gbp7, Cdca8, Cct5, Aarsd1, Asah1, Desi2, Cct4, Dact2, Exosc1, Lrp3,
Smoc1, Serpind1, Tbc1d2, Slc16a10, U2surp, Dll1, Mmut, Qprt, Polr3e, Dnm1l, Mthfd1l, Timm9, N4bp1, Dtwd2, Ppp2r2d, Frat2, Ca7, Snrpd2, Marveld1, Amy1, Ppp2ca, Ddx39b, Tmbim7, Cyp2d4, Fbf1,
Herpud1, Arl8b, Myo1c, Lhx2, Znrf1, Utp6, Ubtd2, Manba, Acadsb, Atr, Fgfr2, Plin3, Txlng, Ints14, Tmem184b, Slc3a2, Wdr75, Rae1, Nudt5, Nol8, Zfp655, Ca3, 2610008E11Rikl, Tut1, Adh1c,
Cpt1a, Adora2b, Ifit3, Ankrd28, Cyp2a1, Mlec, Acot7, Lyar, P2ry1, Abhd2, Mrpl17, Hao1, Eef1b2, Apmap, Vangl1, Slc34a2, Isoc2a, Ube2m, Qdpr, Itga2b, Avpr1a, Snap29, Slc25a21, Katna1, Ablim1,
Fads3, Atg9a, Smim22, G0s2, Bgn, Gstm2, Aldh5a1, Crcp, Pcnx4, Spa17, Zc3h14, Zfp36l1, Nkain1, Gtf3c4, Tab3, Mknk1, Tbcel, Ddx46, Surf4, Gnai3, Dctn2, Stk11ip, Dhtkd1, Tmem82, Ca2,
Efna5, Hyal3, Rab38, Adgrv1, Enpp2, Snx10, Fam149a, Ier5, Mrpl52, Harbi1, Wnk1, Tpbg, Pa2g4, Asxl2, Rala, Ndst1, Ttc36, Nop53, Fnta, Pfas, Micu2, Fam3c, Pm20d1, Adrb2, Dimt1, Magee1,
Qars1, Egln3, Ptrh1, Chpt1, Tfec, Rnf138, Pcmtd2, Lrp1, Neurl3, Srsf6, Flcn, Tmem135, Bag1, Pptc7, LOC102547700, Nufip2, Hectd2, Cep76, Usp46, Gars1, Cep104, Slc13a4, Rpa1, Cdc42se1, Dpyd,
Nup85, Blnk, Asf1a, Zmat3, Aebp2, Clpp, Cyp26a1, Erlin2, Zcchc24, Nrep, Ptprn, Man2b1, Utp15, H6pd, Fbxo45, Tnfaip3, Fgfr4, Cab39l, Hspb6, Susd2, Pxylp1, RGD1559600, Armc9, Ankrd49, PSME2B,
Lrrc57, Dnlz, Zfand2a, Cd46, Ube3c, Abca8a, Pcgf5, Rps15, Hpse, Mrm3, Fkbp11, Acsl5, Akr7a3, Poc1b, Armcx1, Map2k6, Rps16, Slc22a23, Ttpa, Pcbp2, Cndp2, Stard4, Mbtps2, Rpl27a, Lima1,
Ddx31, Cav2, Usp9x, Cfap298, Chchd6, Zfp354a, Ubxn4, Plxna2, Cpsf6, Kctd5, Abcg8, Actr2, Gdf11, Kif11, Adprh, Slc38a7, Grb10, Fgl1, Igf2bp3, Mat2b, Ccrl2, Stbd1, Nop2, Slc37a4, Mtmr7,
Rcc2, Abcb1a, Inhca, Wdr46, C5h1orf210, Phc1, Cd63, Ccng1, IGF1SL2, Prodh1, Zfp385a, Epcam, Prcp, Cdv3, Ngdn, Loxl2, Fbxo6, Gss, Atp11c, Clcn5, Nucleolin, Uap1l1, Dao, Rbm34, Golt1a,
Pdgfrb, Ssx2ip, Rdh10, R3hdm1, Acot12, Mkrn1, Sema6a, Slc7a5, Kyat3, Eif2s2, Tcerg1, Ndufaf7, Pus3, Plpp3, Nol11, Nkiras2, Tamm41, Selenos, Apcs, Slc13a3, Dctn6, Cyp51, Rbl2, Csnk2a2, Pcgf6,
Reps1, Gtf3a, Bcl10, Nnmt, Aadac, Vdac2, Usp18, Sh3glb1, Macir, Arhgap21, Tdg, Slco2b1, Rnf11l2, Mmp2, Hexb, Osgin2, Rsrp1, Tsc22d2, Asgr1, Pradc1, Shtn1, G6pc3, Mecr, Mgmt, Lipc,
Dab1, Numb, Fip1l1, Fxyd1, Parp4, Prps2, Yars2, Ddx56, Srsf1, Agfg1, Xpot, Gamt, Dhrs7, Kpna1, Rap2c, Tatdn2, Sorl1, Nceh1, Egr1, Ddit3, Rbm14, Vars1, Zfp420, Glyctk, Med10,
Scara5, Mrps18a, Pafah1b3, Stk40, Exosc5, Rida, Tmem147, Prrc2a, Khk, Pprc1, Ccdc77, Arhgef28, Pi4ka, Emc9, Slc5a6, Rhbdf2, Akt1s1, Fam89b, Prmt7, Dph5, Chdh, Dmac2, Ift52, H2ax, Psma7,
Mettl2a, Slc25a3, Tbx3, Cdh17, Eif1a, Apom, Pvr, Ppie, Scarb2, Rbbp7, Odf2l, Rpf2, Adi1, Rab21, Poglut1, Crot, Cct8, Uba6, Hyi, Pnpla3, Gne, Plce1, Sf3b5, Cxcl9, Ypel3,
Crem, Ntng1, Timm10b, Gmnn, Sfpq, Ctu2, N4bp2, Plk4, Epb41l1, Depdc7, Tmem43, Sack1h, Dag1, Tmem150c, Fggy, Naprt, Csad, Ubr3, Gar1, Arhgap42, Cox14, Wsb2, Slc50a1, Tmem106a, Zfp236,
LOC290071, Txndc12, Hmox1, Olr59, Cdca5l1, Fkbp5, Krt18, Impdh2, Ak4, Ywhag, Traf4, Rab6a, Irgm2, Fat1, Kif16b, Fabp4, Fbxo8, SCPRO2, Snx8, Atf5, Jak2, Sh3bp4, LOC102550246, Fech, Elovl5,
Tpst1, Atoh8, Khdrbs3, Rpl24, Mmd2, Rangrf, Borcs8, Riox2, A1cf, Ktn1, Dap, Akap8, Mex3c, Psmg2, Islr, Stx4, Nr2c1, Nrf1, Eif3i, Akr1c3l1, Taf1d, Zc3h15, Cdk9, Atf6, Xkr8,
Fgb, Rmdn2, Wsb1, Shq1, GM13377, Rpl41, Slc38a3, Psip1, Klf3, Nme3, Tmem41a, Bmf, Trmt10a, Pggt1b, Rnf141, Gm2a, Basp1, Jun, Tubgcp2, Rarres2, Rhbdd1, Rpusd4, Steap3, Pla2g12a, Paqr9,
Slc6a13, Lztfl1, Caap1, Rpl7l1, Cul3, Wdr11, Nomo1, Sesn3, Serpina3c, Cisd3, Zswim6, Etfdh, Ccdc167, Rpl35, Cyp3a9, Myh10, Actg1, Clock, Hmgn3, Abca5, Parp6, Pzp2, Fetub, Pak1ip1, LOC100912002,
S1pr1, Sparc, NAT8F6, Bloc1s2, Pih1d2, Fastk, Nme1, Smarca2, Dctpp1, Tmem37, Zfp467, Nudt21, Eogt, Nle1, Cyp4v3, Arhgef37, Pth1r, Srp19, Apela, B4galt2, Setd7, Ikbip, Vps26b, Ccpg1, Mx1,
Mrpl55, Limk2, Mak16, Rps24, Wdr70, Cyp2f4, Camsap2, Gyg1, Bola3, Slc30a10, Arap2, Mrps34, Pigy, Pik3c2g, Acp1, Hmgcs1, Plscr1, Il4r, C5l1, Fmo1, Rexo2, Fdx2, Ldhd, Pex13, Nr1h4,
Tmem250, Tafa1, Prodh2, Oser1, Rtn3, Slco1a4, Thnsl1, Il13ra2, Slain2, Phf6, Tmem176b, Klf11, Bysl, Rnf19b, LOC102549726, Ctps2, Vps36, Dpp8, Alas2, Cmtm6, Hes6, Ndrg2, Ubn1, Auh, Grb7,
Ube2j1, Ext1, Cyp4b1, Cep120, Dap3, Zfp612, Tpr, Lysmd2, Zfp874b, Tomm20, Anxa7, Pald1, Reep6, Ttc32, Tnfsf13, Ccdc120, Heatr5a, Phf20, Nsdhl, Kank1, Irx1, IGHM, Nudt16, Polr1c, LOC102552343,
Gpld1, Lgr4, Pde3b, Styxl1, Nupr1, Kcnj15, Tinagl1, Gdf15, Mex3b, Ms4a2, Pnkd, Btg3, Mrpl12, Xtbd1, Adipor2, LOC100911534, Cebpg, Bnip1, Rapgef4, Akr1b15, Samm50, Nfkb2, Tmem79, Use1, Rb1,
Npdc1, Tasor2, Med17, Mrpl35, RT1-CE5, Stau2, Lrrc59, Ap1s3, Tlcd3a, Pdcl3, Glrx3, Mid1ip1, Slc23a2, Actr2-ps1, EIF3J1, Guk1, Ppl, Lcn2, Slc25a13, Nop58, Cep170b, Inhbc, Gnpda1, Zbtb35, Abi3bp,
Thrsp, Ip6k2, Tcea3, Pcna, Kdm5c, Nol9, Card19, Mrpl58, Mknk2, Acot9, Ppif, Tank, Cd93, Hnrnpf, Slc22a7, Dennd6a, Zng1a, Mmp12, Smg8, Bclaf3, Aagab, Mbl1, Jcad, Tenm2, Eef1a1-ps1,
Rpl23, Hyls1, Sdsl, Vnn1, Hsdl1, Ppp1r3b, Mt2, Bltp1, F11r, Nfe2l1, Bud23, Diablo, Phlda3, Mtap, Ap1ar, Usp6nl, Ccdc28b, Itih2, Cystm1, Eprs1, Mea1, Thyn1, Pdk4, Apol9a, Tial1,
Sorbs3, Pard6b, Ago2, Gpatch4, Bri3bp, Trim27, Irak1bp1, Cideb, Myl9, Gosr2, Znrf2, Ptgfrn, Itga6, Zfas1, Ctnna1, Fcmr, Kmo, Myo6, Ltbp4, Rnf125, Aurkb, Pstk, Kat2a, Pklr, Chac1,
Ola1, Wipf1, Exosc4, Otub2, Kif22, Hgfac, Rbm45, Eif2b3, Prune1, Isy1, Erg28, Ifit2, C4bpa, C8a, Slc25a23, Tomm70, Ncdn, Rtn4, Ubl3, Hddc2, Gpt2, Rrp1, Stoml2, Osbpl1a, Mlxipl,
Thnsl2, Nt5e, Xpnpep2, Smim24, Nprl2, Noc4l, Ndrg1, Zbtb45, Amdhd2, Phgdh, Arpc5l, Hgd, Meis1, Psat1, Hebp2, Bex3, Ptgis, Tyms, Vldlr, Ddx10, Slc17a4, Cd1d1, Hs1bp3, Racgap1, Inpp1,
Fkbp8, Naa20, Osbpl11, Mettl3, Eif3g, Apoa5, Irf7, Rem2, Cdh11, Nudcd2, Ube2b, Cinp, Msrb2, Rarg, Tspan8, Enpp1, Wbp1l, St6galnac6, Prss32, Amz2, Fut1, Zfp202, Slc25a16, Blcap, Ptrhd1,
Fads1, Mmp15, Mdm2, Apip, Neurl1, Mindy3, Sdcbp, Ndc1, U2af1, Cog6, Rbm19, Rps5, Tmem164, Emcn, Alkbh2, Eef1e1, Dph6, Cyp4a1, Col1a2, Sdc2, Maf1, Nifk, Rps11, Zeb2, Thumpd3,
Slc39a8, Rars1, Mast2, Znrd2, Abca1, Nabp2, Cobl, Fsd1l, Bltp2, Aldh18a1, Itgb1, Ppp1r12a, St6galnac4, C7h19orf25, Gckr, Adsl, Plk2, Zfp955a, Rrp9, Isoc2b, Selenon, Zdhhc2, Aqp9, Frmpd4, Agpat3,
Dyrk2, Gstp3, Snrpd3, Nrbp2, Stx2, Eif4e2, Slc17a2, Zfp329, Rnf20, Mcm7, Nucb2, Lsm2, Atg101, Pogk, Dcaf11, Dtwd1, Ociad2, Bcl6b, Rrp15, Spdl1, Acot8, Ddx54, C2h4orf33, MUP8, Sectm1b,
Sptbn1, Zbtb18, Mtmr11, Gatm, Vmp1, Fam120c, Iqgap2, LOC100912041, Ltn1, Cyb561a3, Slc25a39, Bcs1l, Uchl3, Slc66a3, Glyat, Kdelr3, Dusp6, Ddx18, Krt87, Hebp1, Oxr1, Gpnmb, Aldh7a1, Tinf2, Tmod1,
Ncoa5, Pgpep1, Vamp3, Ulk2, Hnrnpd, Ino80c, Tcf20, Esf1, Foxn3, Cant1, Ndufaf1, Psmg4, Rab30, Tceal9, Egr2, Ptprk, Nif3l1, Epm2aip1, Ncoa3, Fibin, Hcfc2, Clic4, Sec24b, Macrod1, Esm1,
Ccdc6, Cyp2j3, Abitram, Dbndd2, Aamdc, Csf1, Srd5a1, Pno1, Aldh1a3, Mrpl9, LOC100909491, Rhob, Higd1a, Sds, Nap1l1, Actl6a, Ezr, Aspa, Lbhd2, Dnaja2, Kifap3, Pigl, Mvp, Sash1, Fam98a,
Cxcl12, Acsm3, Gtf2e2, Arhgef19, Shcbp1, Smchd1, Rtp3, Ccne2, Riox1, Zyg11b, Col6a1, Ddx21, Lyrm2, Nudt12, Igfbp2, Eri2, Fabp12, Spg7, Mtus1, Cyp2c13, Slc25a28, Tysnd1, Socs2, Atf4, Narf,
Kiaa0040, Tbrg4, Ano9, Unc119, Pfkfb1, Atrn, Arhgap23, Tardbp, Cisd2, Lyrm1, Gnb1, Ppia, Lrp5, Mad2l1, C8h11orf65, Pank1, Exoc3l2, Ctnnal1, Selenow, Mrpl38, Usp38, Htra2, Sack1d, Zfp496, Mki67,
Hexim1, Tgif1, Rasgrp2, Fam222a, Nectin1, Rbbp8, Pigx, Baat, Gprc5c, Chd4, Ggh, Ppid, Ccdc86, Jund, Cldn10, Ppard, Wasl, CGCT, Tp53i11, Flvcr2, Cfap20, Gmfb, Nod1, Llph, Rhoa,
Swi5, Slc38a2, Hykk, Yrdc, Banf1, Rcan2, Pgap2, Dnajc2, Anapc15, Anxa2, Eif1ad, Wfdc1, Ifi44l, Ifi44, Bcl2l2, Casp8ap2, Il17ra, Lsm10, Cth, Rplp0, Ccdc124, Cdc50b, LOC100912167, Impa2, Atp2b2,
H2az1, Sez6, Utp14a, Mrpl57, Ssr3, Cidea, Nadk2, Enc1, Acly, Ajuba, Sowahc, Atp6v1c1, Vezt, Gchfr, Cdc34, Nlrx1, Nrg1, Dusp5, Duoxa1, Man1b1, Dspp, Acy3, Slco2a1, Cd83, Fxr1,
Gpam, Acss2, Rnaseh2c, Ccl26, Elp5, Ubac1, Hycc2, Parva, Mccc2, Mrps33, Asl, Tnfaip2, Anxa4, Cfl2, Tex2, Prlr, Igf2r, Ptpmt1, Ruvbl2, Cdc25b, Kars1, Nr3c1, Tmem218, Nup133, Polr3c,
Upb1, Snrpe, Uqcc4, L3hypdh, Afmid, Clasp1, Sebox, Atrx, Slco1a1, Polr1a, Bcl2l11, Tpd52, Kpnb1, Rab11fip1, Arpp19, Dhrs3, Zfp330, Sergef, Rad52, Thoc6, Mfsd1, Mrpl48, Corin, Eif1-ps3, Tex10,
Ppic, Hsd17b6, GM50478, Heatr3, Proc, Nup153, Fn3k, Hm13, Pecr, Senp3, Arf5, Rdh7, Cyp4a8, Ptbp3, Slc12a2, Rnls, Ninj2, Gps1, Sod3, Nop16, Sike1, Csnk1e, Ss18, Cipc, Gsto1,
Mvd, Gatc, Aen, Acbd4, Aimp2, Kyat1, Alg5, LOC102546432, Marcks, Commd6, Taf4b, Spice1, Ppp1ca, Snrpf, Myorg, Dph3, Washc1, Mgst3, Rcbtb1, Pdzrn3, Cxadr, Ctsb-ps, Spsb4, Prcd, Cxcl13,
Serpinf2, Abtb3, MTERF1A, Pomgnt1, Slc20a1, Zfp622, S100a10, Fdft1, Akr1c1, Ctc1, Kif3a, Tdrp, Mpc1, Nrcam, Rnd2, Nherf1, Timm21, Amacr, Ipo11, Ca5b, Fbxw9, Tnfrsf9, Nufip1, Rnf25, Cyb561d2,
Cela1, Cd37, Ascc2, C7h8orf33, Pelo, Nap1l3, Slc39a6, Rcn2, C2cd2, Nsun2, Clpx, Zmynd19, Fance, Slc25a48, Aldh1l2, Fbxl5, Golm1, Dus1l, Eif4b, Xpnpep3, Ift81, Aldh3a2, Matr3, Fam220a, Zfp593,
Gpt, Cpt1b, Dctn4, Pacs2, Dnajc15, Tomt, Arap1, Spata7, Dohh, Edem1, Sult1c3, Hsp90ab1, Abcc3, Mix23, Nat8, Aida, Cyb5r3, Prkaa1, Ap3m1, Slc46a1, Rev3l, Zranb2, Tbpl1, Mga, Ccnd1,
Abca3, GM9833, Maob, Plbd1, Hoga1, Lrrc47, Ptrh2, Tdp1, Ca5a, Slc60a2a, Ssr2, Lss, Kcmf1, Mybbp1a, Nsmce2, Afg2a, Msl3, Sri, Bop1, Bbs2, Tubb1, Ccni, Pxdn, Nrp1, Rft1,
Tmem176a, Slc41a3, Arl10, Dnajc13, Tfcp2l1, Ptpn11, Gnmt, Pex16, Nfkbiz, Nmd3, Bcl9l, Veph1, Cgref1, Fam174c, Tmem87b, Ywhah, Zfp639, Ivd, Serpina4, Mcee, Nxt2, Mreg, Acadm, Nsa2, Mcm4,
Scyl3, Wdtc1, Syngr1, Btaf1, Afg2b, Cgn, Igfals, Shc4, Hnrnpa3, Trim41, Ldlr, Arsl, Ctsc, Ndufaf5, Exosc3, Pim3, Lratd2, Akr1c19, Armc10, Togaram1, Slc10a1, Fcna, Klkb1, Dync1h1, Cox6a2,
Pwwp3b, Snrpa1, Cdk20, Gnl2, Aldh1a7, Mrpl53, C1S1, Scrn2, Cdadc1, Tma16, Tmem258, Msrb1, Hjv, Btg2, Haus7, Bcor, Mrpl24, Hpn, Atp2a2, Dynlt2b, Setd4, Hikeshi, Pals2, Cr1l, Baz1a,
Urad, Atp6v1b2, Eif2ak2, Spink1, Stac3, Vtn, Mphosph8, Lsg1, Cdk4, Srek1, Ppa2, Jup, Pheta1, Tspyl4, Armcx3, Cxcl16, Cldnd1, Rpl7, Rpl34, Purb, Cd38, Ermp1, Itga5, Gstcd, Fbxl6,
Spata13, Cyp3a18, Exoc6b, Slc48a1, Cttnbp2nl, Fgfr3, Pkib, Hamp, Ankrd24, Hhex, Klhdc2, Fgf21, Cdkl2, Mnat1, Ddx28, Arglu1, Abhd6, C1h11orf24, Hmgcr, Rpl22, Slc25a44, Rcan1, Sgcb, Nvl, Impact,
Aven, Fam13a, Nim1k, LOC102554398, Cyb561d1, Wdr73, Scarb1, Rfc3, Parn, Vmac, Arhgef15, Acacb, Rps2-ps10, Pop7, Timm8a1, Rps15a, Arhgdia, Slc35f6, Aimp1, Ccdc80, Rpp38, Btd, Phf5a, C3h9orf78, Col14a1,
C1qbp, Smtn, Cyp3a23-3a1, Atox1, Igsf11, Mcts2, Rph3al, Tmco6, Cga, Tp53inp2, Enoph1, Reps2, Tmem178a, Pmp22, Ifrd1, Rdh11, Efna1, Fkbp1a, Zfp367, Mat2a, Ipo5, LOC100911038, Rnf187, Pabpc1, Dcxr,
Tmed3, E2f5, Pabpc4, Ugt2b7, Ift54, Lims2, Dlgap4, Tmem120a, Xpo5, Pus7l, Wipi1, Capn2, Col6a2, Eif2s1, Rnd1, Eny2, Cpn1, Krr1, Cacul1, Ybx3, Hadhb, Gtf2f1, Mx2, Mideas, Fbxo22,
Wbp4, Cxcl10, Polr2f, Gnl3, Eps15, Trak2, Scrn1, Rab24, Ftcd, Sh3gl3, Pnpt1, Fem1c, Zfp568, Nfu1, Bhmt2, Ccnc, Fastkd2, Bltp3a, Eef1g, Ttc7a, Acsl1, Oaz2, Ablim3, Slc35a4, Abcd1,
Kifc3, Mmachc, Pde8a, Odf2, Grm1, Magohb, Prelid3b, Fam117b, C10h17orf58, Inip, Srfbp1, LOC100912602, Cnn3, Sec14l2, Gpx1, Snap23, Pawr, Mrpl54, Hacl1, Uba5, Mta3, Txndc11, Ppp2cb, Col8a1, Cstf2,
Tenm4, Rrp7a, Sh3tc1, Abca2, Adora1, Farp1, Psmc6, Alkbh3, Ppox, Samd4b, Oaf, Cyp3a2, Slc22a4, Sar1b, Srebf2, Rpl18, Plaat3, Rgp1, Gcgr, Klf2, Tmem184c, Gulo, Nhsl3, Ccdc137, Unc5b,
Nfia, Trim37, Cct3, Ipo7, Scfd2, Ywhaq-ps1, Gzma, Stard13, Agpat2, Osgepl1, Ppp1r15a, Foxa1, Mcm10, Tdo2, Josd2, Ppp2r2a, Ankrd33b, Dipk2a, Nop56, Cnot7, Cldn25, Ndufaf4, Serpina3m, Txndc16, Dtx4,
Gsta3, Ccne1, Apoc2, G3bp1, Wars1, Myc, Fsaf1, Cstf3, Yeats4, Xrcc5, Myo5a, Aldh6a1, Aldh1l1, Gpr108, Uba7, Tpd52l2, Mtpap, Wnt11, Mrpl47, Sod1, Lurap1l, Srsf10, Tsx, Icoslg, Spsb1,
Ccdc92, Otud6b, Nr1d2, Ptms, Adk, Cdo1, Isoc1, Polr2e, Chka, Ugdh, Sp140, Eci1, Rnf39, Nectin3, Anapc5, Phyhd1, Ces1c, Ntmt1, Ghitm, E2f4, C10h5orf15, Igtp, Atp5if1, Ifi27l2a, Nsun5,
Utp18, Itgb1bp1, Zwilch, Hsd11b2, Dnase2b, Rdx, Ppil3, Rgs5, Tpm3, Get4, Morf4l2, Pnp, LOC102556004, Tmx3, Nhlrc2, Rprd1a, Arhgap24, Zdhhc13, Hgh1, Aqp8, Sgsm2, Prkab1, Pdk1, Ackr4, Abhd11,
Pspc1, Prmt5, Sh3bp5l, Adtrp, Abcc6, Cdk2ap1, Sec16b, Zfp704, Mrpl23, Ifngr2, Slc25a10, Atp6v1f, Tnfrsf12a, Cpsf4, Trim24, Ube2h, Dynll2, Ltv1, Ralgps2, Ift74, Dcaf8, Sugt1, Sc5d, Paxbp1, Ephx1,
Ccdc34, Siral2, Sult1a1, Pclaf, Coa4, Nme2, Plekhb1, Glt8d1, Rbm33, Caprin1, Apoa1, Rps8, Pold4, Comtd1, Arpc3, GM20498, Rbl1, Col13a1, Apol7a, Reep3, Ampd2, Lgsn, Idh2, Thoc1, Epb41l4a,
Otud4, Mast4, R3hdm2, Ganc, Taf2, Arl13b, Trmt10b, TIC1, Chchd5, Ttpal, Isg15, Atp6v1d, Cox7a2l, TCPM1, Add3, Gdi2, Lox, LOC100911946, Vsig10l, Aldoa, Tmem62, Stx3, Id1, Cct7, Gramd2b,
Abcb9, Ppp2r5e, Pgm1, Rpl18a, Acot2, Dus4l, Rbms1, Kdm8, Csnk1a1, Arhgap11a, Sun1, Psmg3, Aspdh, Slc35e3, Gart, Ptges2, Albfm1, Kmt5a, Trim2, Sult1c2a, Polr3g, Rps6ka3, Vma12, Smarca4, Fabp7,
Smn1, Pbdc1, Sema4g, Hsf1, Nhej1, Timm8b, Taf10, Ankrd40, Gcdh, LOC100912093, Fgr, St3gal6, Abce1, Tmem38b, Cd7, Dmgdh, Cdkn2c, Cxxc5, Mybl1, Hacd3, Vps26c, St3gal1, Hspb8, Mdm4, Ppan,
Pdgfa, Aplnr, Zpr1, Mta1, Chpf, Pcmtd1, Btc, Usp10, Ppp2r1b, Zc2hc1a, Itih1, Slc4a4, Med12, Ccdc90b, Mcrip2, Ermard, Cdk8, Ocln, Dnaaf5, Rapgef1, Leng1, Appl1, Tubb5, Msmo1, Ppp1r21,
Dis3l, Pkp3, TMEM181A, Cd44, Zfp503, Dpm2, C8h15orf61, Prickle1, Zmat1, Sec24d, LOC102552369, Arih2, Popdc2, LOC100913005, Mapk9, Hsd17b2, Scamp4, Rpl14, Pet100, Mmaa, Agps, Smc2, Brix1, Slco1b2, Dicer1,
Ect2, Zmym6, Acaa2, Utp20, Aass, Ak6, Pitrm1, Vxn, Cmbl, Socs5, Lig4, Nxpe2, Khdc4, Mad2l2, Pip4p2, Elk4, Perp, Srd5a3, Lgalsl, Gpr146, Prr5, Lgals3, Slc45a3, Tom1l2, Abcg5,
Slco1a6, Ash2l, Furin, Stk4, Slc45a1, Uckl1, Cdt1, Hbs1l, C1h6orf120, Nopchap1, Cd59b, Cimap1b, Pfdn4, Fundc2, Scaper, Serping1, Mcm3ap, Dennd2d, Inhbb, Aadat, Glrx, Nup43, Nfib, Dmtn, Commd3,
Angptl6, Agtr1a, Adh7, Rgs3, Qtrt1, Fabp2, LOC100909729, Nus1, Slc13a2, Irs3, Timm13, Ehd4, Slc39a11, Mrpl45, Cct6a, Dnajc18, Cstb, Sox4, Spc25, Zswim7, Vps11, Cpsf2, Noa1, Mmp19, Fitm2,
Wdr13, Smim1, Serpina3l, Niban1, Npas2, Ralgapa1, Det1, Pfkfb3, Trmt2a, Extl1, Trmt6, Eci3, Mbd3l1, Rarres1, Pabpc1l2a, Elapor1, Eif3d, Fga, Naa15, Zfand1, Tfap4, Shf, Zfp664, Rdh5, Sdr39u1,
Hnf4a, Iyd, Btbd1, Dtymk, Ube2j2, Eif3a, GM11808, Clec2d2l2, Tslig2, Cyp2d3, Gjb1, Eif4ebp1, Cst3, Slc43a1, Pygl, Mrps18b, Dapk1, Tmem234, Sugct, Zscan12, Klc4, RPL31-PS25, St6galnac3, Trmt112, Fhip1b,
Hnrnpa1, St3gal3, Bbs5, Flywch2, Rgl1, Vac14, Ldb1, Washc2c, Hspb1, Tram1, Trit1, Nipal2, Tep1, Cc2d1b, Crip2, Akr1c3, Gria3, Psmd11, Trub1, Cpb2, Alg8, Ecrg4, Gpx2, Klf12, Rell1,
Pter, Mgat4b, Phldb2, Tmem11, Atp6ap1l, Aftph, Irak3, Ncaph2, Proser2, Abat, Nop9, Dnajc22, DYNLT1A, Xdh, Supv3l1, Casp3, Tacc2, Smap2, Slc9d1, Nqo2, Pck2, Eng, Ift80, Rcn1, Glrx2,
Slc1a4, Acyp1, Ano7, Sik2, Mtrf1l, Maoa, Col18a1, Trim65, Cables1, B4galt6, Smyd5, Gtpbp4, Wdr18, Qrsl1, Kdm1a, Mettl16, Kti12, Mre11, Pafah1b1, Zkscan1, Aco2, Gys2, Lix1l, Sall1, Rfc4,
Cpq, Nfatc4, Serbp1, Gtpbp2, Akr1c14, Hsf4, Cnot11, Tor2a, Snx6, Idi1, Papss2, LOC100912151, Gstz1, Eef1d, B3gnt2, Mup4l1, Map2k1, Mdp1, Zwint, Ftsj3, Wtap, LOC501038, Oxsr1, Csrp1, Hspbap1,
Kctd15, Acad11, Fam8a1, Miga1, Rpl11, Zbtb10, Sars1, Timm17a, Selenbp1, Arl4a, Hlcs, Kdm5a, Tnpo1, Tap2, Atp6ap1, PRSS43, H1f0, Gla, Abcc4, Tnfrsf21, Ttc9c, Plcxd2, Agmo, Patj, Acads,
Hscb, Ift25, Adamts7, Etnk2, Creg1, Trim32, Hsd17b7, Trib3, Cdc42ep3, Rnf7, Lyst, Birc2, Anapc2, Elp1, Myl12a, Exosc8, Gdpd5, Fyb1, Smad4, Aig1, Omd, Orm1, Ptprm, Sh3d19, Eef2, Pdcd4,
Tead1, Chchd3, Nup155, Cop1, Ttc27, Rbis, Tsku, Csnk1d, Mrpl37, Tp53inp1, Camkmt, LOC500013, Them4, Pacsin2, Hao2, Xpo1, Ddx27, C2cd2l, TPRGL, Serpina7, Nav2, Rps23, Ptpn2, Il1r1, Pcgf1,
Rrm1, Rrp8, Cmya5, Poglut2, Rnf4, Oplah, Ets2, Cebpz, Obp3, Trim47, Rnf168, Nit2, Zzz3, Snapc5, Tmt1b, Ccdc47, Pdk2, Kng2, Get1, Smap1, Golt1b, Slc2a5, N4bp2l1, Serpina6, Plpp2,
Polb, App, Gtpbp10, Rplp2, Tomm6, Rhobtb3, Plvap, Pxmp2, Fbxo9, Bola2, Iws1, Polr2m, Unc5cl, Acaca, Zmym1, Rpl6, Lysmd4, RGD1564480, Tmem245, Abl2, Asb1, Trmt10c, Ccdc66, Card10, Shpk,
Asgr2, Mesd, Pgam5, Cyp4f6, Rpl4, Pgs1, Cdc73, Igsf23, Reep5, Cd276, CBM2, Ubxn8, Traf6, Lsm3, Mme, Gorab, Mdn1, Atl2, Mapre1, Ppp3r1, Asns, Arl14ep, Ubap2, Wdr31, Pard3,
Ero1a, Smim14, F12, Tusc3, Myo5b, Klf9, Casp4, Coa3, Pex5, Pwp2, Xylt2, Arl6, Tsr1, Psen1, Xpo4, Clns1a, Dstl1, Slc25a33, Actr6, Etf1, Rab5if, Naga, Rif1, Rnf152, Fkbp3,
Agxt, Dmac2l, Zbtb21, Lcmt1, Cyth1, Atxn7l1, Ptcd3, Rapgef5, Rnase4, St8sia3, Fyco1, Cmpk2, Yars1, Mrto4, Brd4, Elovl2, Dhrs7b, Spcs1, Il33, Sardh, Brk1, Per1, Lrpprc, Ywhaz, Abhd15,
Wfdc2, Smo, Abhd1, Sesn1, Tgm1, Mcl1, Eif5a, Pafah1b2, Pank3, Alkbh1, Apex1, Abca8, Tfpt, Hnrnpu, Sfxn5, Srpk1, Prmt2, Arfrp1, Pinx1, Mink1, Acer2, Cetn2, Hmgn2, Eppk1, Actn1,
Bkgd, Vps37b, Slc39a4, Sel1l, Akr1a1, Sltm, Slc16a6, Tdrd3, Luc7l1, Ca8, Sft2d2, Prps1, Cadm1, Cyp4a3, Nup210, Stn1, Itpa, Gins4, Inmt, Tmem68, Agap1, Ces1e, Midn, Ptp4a2, Orc2,
St6gal1, Lamtor3, Gng12, Akip1, Ddhd1, Anks4b, Nr1h3, Tp53rkb, Pbk, Spin2b, Acp3, Angptl3, Onecut2, C1galt1, Cyp2c6, Nup37, Fam110a, Ctsh, Iars1, Ipo4, Gemin8, Bfar, Epas1, Slc6a9, Pdcd11,
Alad, Sult1e1, Aldh1a1, Coq10a, Gtf3c3, Fndc4, Tcf21, Mro, Slc46a3, Ccdc43, Rnf213, Ca1, Magi3, Cln3, Rnps1, Sorbs2, Tcaim, Tmem140, Pon1, Pusl1, Igfbp3, B4galt5, C2cd5, Sult2b1, Calml4,
Lrrfip2, Fzd4, Rhbdf1, Cyp20a1, Umps, Rad17, Cdk12, Rps3, Ca14, Dkc1, Tmem64, Eif2a, Nob1, Dlg3, Nagk, Dab2ip, Aspg, Trip6, Magt1, Tef, Rrs1, Fmo3, Pmm2, Dut, Afm,
Nutf2, Carhsp1, Dsg2, Tubb4b, Coq8a, Tm9sf3, Slc22a5, Agl, Mtmr4, Acbd6, Dock9, Gsdmd, Fkbp2, Rpl26l1, Serpina3n, Rpusd3, Ppm1b, Pkn2, Hook3, Gucy2c, Tpcn2, Sulf2, Ebna1bp2, Rex1bd, Rad23a,
Lrrn4cl, Slc29a1, Tbc1d1, Gstm7, Mmp24, Phf7, Pam16, Farsb, Recql5, Aldh4a1, Lcat, Dnajc3, Polr1h, H2al2l, Fam89a, Pdcd2, Agtrap, Eif3l, Mtch1, Efhc2, Carm1, Hars2, Nr2c2ap, Etfbkmt, Tsnax,
Ehbp1, Tbl1xr1, Enpp3, Pigt, Pkp2, Uxs1, Wfdc21, Ddb1, Ccnt2, Cdkn1a, Cyp4f4, Chd9, Cct2, Pink1, St8sia1, Slc16a13, Plg, Flot1, Pfdn1, Utp3, Dlgap1, Vwa8, Ccdc3, Rab7a, Urb1,
Rprm, Slc39a10, Glis2, Eid1, SMS-PS, Col3a1, Kcnk5, Sox7, Hes1, Mecom, Ddit4, Zfyve21, Cdc42ep4, Rtca, Ttc3, Clcn7, Ica1, Insig2, Ctsl, Cyfip2, Rpl13a, Wdr43, Gucy1b2, Map3k6, Slc66a2,
Pla2g15, Stard5, Srxn1, Eif6, Mavs, Rnf8, Wac, Spring1, Mars1, Htatip2, Dhfr, Lrpap1, Bcl3, Get3, Abhd5, Spag9, Eif3m, Gas5, Sik1, Cbx1, Chac2, Tra2a, Exd2, Elk3, Wipi2,
Adra2b, Procr, Paxx, Slc31a1
